Organism: Homo sapiens
Source: Enrichr library RummaGEO DrugPerturbations 2025
Set type: genes differentially expressed after treatment with a drug or compound
Resource: https://rummageo.com/

Up-regulated or higher (1564):
CNRIP1, CDH13, MAP4K5, ZC3HC1, RSU1, SHISA9, TNFRSF14, NSD2, SNAP25, AFF3, TUBA4A, MYLK, SPOCK1, NUP205, SPANXD, MBL2, ENKD1, RAP1GDS1, RBBP7, SCLT1, ADAMTSL1, IGF2R, VPS13B, LTC4S, STARD13,
ADAM19, ZFY, ADSL, PANX1, NEGR1, RBMS3, COX18, APBB1IP, SPTBN2, PARP14, GTPBP6, COL6A2, UST, HOXD9, UBXN11, ZFTA, LIPC, EIF5AL1, TPMT, TNIK, NFS1, EPHB1, ADORA1, SUN1, TRIOBP,
TUBA1B, PCNX4, CBFB, MRPS35, PDE1C, ARMH4, PTGES3L-AARSD1, ADCY7, CASP4, GCDH, LDHA, ITGA5, ANXA6, THY1, ATP2B4, ANK3, GJA3, ARL17B, MXRA5, SLCO2A1, FBXL7, USP13, SSBP3, EIF4G1, NRP1,
DGKI, VWA5A, PAPLN, LZTS1, ACO1, WDR70, HGD, ATF6, ARHGAP29, TNNC1, TUBGCP3, PAX6, CNTNAP1, BIRC5, UGT1A8, AP3D1, APOBEC3B, PSMD2, SV2A, SIN3B, HAVCR1, CENPW, VCL, SLC6A4, DPY19L4,
NBPF8, COL6A3, SARDH, LRIG1, GNG11, ITGB8, SERBP1, TRAF3, ITGB6, PARP1, TXNIP, LONP1, VAMP8, TMEM14B, SENP3, ESYT1, ANOS1, NIPAL2, B4GALT7, LARS2, DENND2B, PDCD10, F3, TNF, INO80E,
CYB561D2, CCL28, DCPS, IMPDH1, DECR1, MYH10, EPS8L2, HYAL3, CCM2L, NAGA, PCYOX1L, ZC3H12C, FABP5, UNC5B, CCDC88C, FAM114A1, EEF1AKMT2, NOTCH2NLR, PYGL, SPANXB1, GPR176, DNAJC8, CHST3, SIRT5, SNX16,
FAAP20, CFAP410, MMAB, PRR5L, USP32, PLEKHG4B, CRIP2, NCAPD3, TFRC, SLC1A1, PSMB10, TWSG1, COL16A1, SFI1, ATP6V1H, MEX3D, ERAP1, COQ7, HYAL2, DGCR2, VPS26A, ZNF440, WASF3, MICAL2, COL13A1,
DPYSL3, NIF3L1, WNT5B, CRYBG1, TRAPPC4, AMMECR1, GYS1, MAL2, HEMK1, SEC22B, TRIP13, DNMT1, DHX16, GLYCTK, MTSS1, C6orf89, STX4, ILDR2, FCRLB, UGGT1, EDIL3, RNGTT, PITX2, PROM2, SGO1,
LIPG, SATB1, CDH2, EGLN3, IL15RA, GPSM2, RGS20, ACTL6A, SLC38A5, ABRACL, MRAS, PTPRD, UBE2E1, MMP14, PRIM2, MRPL39, SYTL2, SIDT2, SLC2A10, SLC39A8, NECAB1, TUSC1, CAP1, HOMER2, DGKZ,
TMCO4, CMTR1, NOTCH2NLB, TIMMDC1, SNX7, OXCT1, STIL, KDM4A, LMNB1, DNMT3B, WNT5A, SEPHS1, CZIB, ENAH, DLGAP5, ZMYM3, MEAK7, NLRP1, GJB2, NDUFB9, ANLN, VEPH1, VSIG1, SLC25A37, ENOX2,
H2BW2, NSMAF, HMGN1, GTPBP2, DPP3, MBOAT2, ZNF730, ARHGAP6, TMEM92, TGFB2, PEX2, TUBA1A, SEC22C, ERAP2, MVD, BEND5, CRISPLD2, HOXD10, IFFO1, TDRKH, TNFRSF19, APOL6, PIP4K2A, COL6A1, DPP9,
KCNIP1, ROBO3, FANCD2, CNN3, TRIP6, MAMDC2, FLNC, STAB1, SUSD4, SMARCA5, ZFYVE21, DAB2IP, B4GALT2, PSMB8, NASP, AXL, NOC2L, ZMYND8, PDAP1, HNF4G, PWWP3A, FAM50B, MACROH2A1, E2F7, NFE2L3,
MID2, EIF2AK4, ATP6V0D1, DCAF8, SLTM, SPTLC3, ACP6, JOSD1, CDC42, SMARCC1, DOP1B, P2RX7, PLEK2, UBA3, IFIT2, NRBP2, MDFIC, EFR3A, MDC1, ADAM10, GSTM3, TMEM128, CAV2, ADAMTS1, MSN,
CHST14, SPTAN1, CDYL2, CCNA2, PIGK, AASS, ARPP21, VCAM1, HOXD11, ARHGEF5, APPL1, DPP4, TGFB1I1, ISM1, FASTK, CCBE1, MAGEH1, ATP6V1C1, C12orf75, KIF20B, ARSJ, HYOU1, VOPP1, GPAA1, GSTT2B,
KLHL29, MYO1B, GMPPA, ACAD9, NDUFAF1, TPM1, TENM4, PLEKHO1, UBA1, RAD21, VAMP1, KRT15, TBC1D9B, ZNF273, NUP155, ZNF365, UBE4B, HIPK1, ADAMTS12, PPIC, MLH1, CGNL1, CAPN2, ACTR3C, ZNF91,
MMP9, NUP85, PRDX2, XXYLT1, SLC12A9, RHBDF2, STMN1, MCM4, MTCL1, TRPS1, ST8SIA2, HERC5, MYO10, SKAP2, DHDDS, FRMD4A, RANBP1, CD163L1, NUSAP1, DYNC1I2, CBX5, TRHDE, ZNF106, SCRIB, SYNCRIP,
SMARCB1, ZNF304, LYN, RNF26, PITRM1, PCDHGC3, OXTR, ASPH, KIAA1217, SLC6A8, PREX2, ZHX3, ATP5PF, LOXL1, MKI67, SH3BP1, ARHGEF12, CENPT, PKNOX1, CYB5R3, NFKBIZ, SEMA6D, SLC37A2, PCMTD1, PTN,
MIIP, PGM2, SLC26A6, DEPDC1, PAAF1, RASAL2, SLX4, TYK2, TTC38, HSPE1, TRANK1, GPRASP2, NMT2, GLI3, MTAP, CPNE3, IL32, PLGRKT, IFIT1, BNC1, RAB27A, LYPLA2, TINAG, DARS1, HECTD3,
BPHL, C5orf15, LPCAT1, CDH6, TEK, FGF5, CXCL1, YWHAQ, ANKS1A, ERFE, RPS6KA1, GALE, CARMIL1, WWP2, ERAL1, KCNMB4, DAB2, ACSL5, STAU2, SYTL3, PLCE1, SALL1, COL7A1, FMNL3, RNASEH2A,
PRC1, SCG5, NAA80, PRUNE2, SRSF2, EGFLAM, POLD2, APEH, NRGN, LAPTM5, AK2, LIMK2, SAMD4A, RAB34, RSPH3, NQO2, ARHGEF6, DCDC2, FOXM1, IFI16, SRGAP2, ZNF90, RCHY1, URGCP, NADK2,
ARHGDIB, AP2M1, PSMB9, SLC16A1, SLAIN2, COG4, IQGAP3, CAPSL, ZNF649, RNF157, HDHD2, PCMT1, FBLN7, ERLIN2, FBN1, TPM3, SH3RF2, SH3BGRL3, SLC25A24, CCDC183, SLC66A1, ARFRP1, ARHGEF17, TUBA1C, ZBED1,
C8orf88, KIFC1, TMEM107, CLPTM1L, ATP11B, PLEC, PTGFRN, LAMTOR1, NTM, EVA1A, SNX9, TMEM64, RRP1B, FIGN, WWC3, SPAG5, LIMS2, CDC37, NCF2, SLC38A10, MMP12, GFUS, PARP12, ACSM4, YWHAZ,
NCAM1, COQ3, DGLUCY, NCAPG, ASAP2, HNRNPA2B1, MAP3K6, DENND2A, OGFRL1, ACOD1, COL27A1, ITGA6, GSDMD, CHD4, IL1R1, GNA12, MAGT1, CATSPER1, TM9SF2, CRYZ, PRADC1, STIMATE, UROD, HDAC3, TMEM273,
CD40, AOX1, NDN, DEPDC1B, SLITRK4, TMX1, LRP12, RAVER1, TNPO2, CHEK1, AIDA, TTLL10, OGG1, ZNF816, IFT25, DCHS1, RPAP1, SAPCD2, KIF20A, GLO1, VSIG10, SH3KBP1, ZBTB12, COMMD9, SP100,
SLC43A1, MAOB, WFS1, SLC37A4, RAB42, CDK6, WDR1, VARS1, HOXD1, PTPMT1, CTBP1, SLFN13, MYCBP2, STEAP1B, EDC4, HOXA10, INTS1, SEPTIN11, ITGB2, SUGP2, E2F8, PITHD1, PAX8, CCDC74B, STMP1,
CHD1L, ELFN2, ZNF391, DSG2, SLC30A9, COL9A2, MCCC1, TM4SF18, ZNF160, FLOT2, MTDH, FBXO5, PFDN6, CHRDL1, MICAL3, HMGN2, GNG12, PDHA1, NRIP3, PIGG, SEMA7A, MAGEA12, AURKAIP1, WARS1, CDK18,
SLCO3A1, SELENOT, FKBP14, B3GLCT, NUTF2, STUM, IFT56, FCF1, CFAP47, NUDCD1, CAV1, HERC3, CHST15, TCTA, AP1S2, MYBL2, RACGAP1, REEP3, CAPN1, PIAS2, MOCS1, RNF128, ALDH1A3, H2AZ2, NHS,
MRPL13, IGDCC4, VSTM4, NREP, TMEM200B, XPO6, C1QTNF1, CDCA8, TRABD, TTLL12, FNDC4, CDHR1, ECI2, DDX3Y, CLDN6, USP24, CD83, PEA15, PTGER2, ATP13A2, SOAT1, IVD, KCNQ5, POLR1A, SRP9,
TPD52L2, CPPED1, PLAC8, SGK3, LMAN2L, RHOBTB3, PPP1R2, SLC8B1, HPS4, PTPN13, XRCC6, TOR1B, POU5F1, KLF8, B4GALNT2, SLC9D1, AHNAK, TMEM109, EPB41L2, NLRP3, ERCC2, SSPN, ARL6IP6, BEND7, CLTCL1,
ZNF808, FMN1, OTULIN, RFT1, ZNF529, MYL9, BMAL2, FZD6, TAF2, DIAPH1, RAI1, HDAC1, TRAM2, MAPK1, PXDN, DPCD, EIF1AY, PLEKHG4, SLC1A4, KIF13A, RAB28, CCRL2, PPIF, PLXNA3, TBC1D10B,
OSTF1, FCSK, ABCD1, PEF1, RER1, KDM1B, NNT, THBS1, RAB38, BID, BUB1, MSX1, DGKQ, LRCH2, ZNF841, NDUFC2, ARSA, SP140L, NDUFAF3, SLN, APOL1, KLHL14, STAC, TMEM50B, MAD2L1,
ZNF83, ARPC1A, HOXA13, TNFRSF9, RIPOR1, TMEM255B, DEPDC5, UGT8, GSTT1, MAP3K5, TIPE1, EXO1, ACOT9, SPANXA2, VPS25, LIMA1, RHBDL2, PLCB4, UBE2J1, PIK3R6, TBCD, MARCHF3, GALNT6, PDE5A, ETS1,
CTSW, ZNF85, INHBA, WDR91, RAPGEF3, PAQR7, GRK6, INTS14, JPH1, PLXNB3, RBM12B, PAPSS2, PIGN, ADD3, BCKDHB, VAMP3, PTPRF, MAP7D1, STRIP2, B3GALNT1, GOLT1A, DET1, ARMC1, ZNF215, EPHA4,
MCC, TMEM106A, POLDIP2, KCTD14, MTMR2, SEPTIN2, ARHGAP28, GAS6, CLIC4, EMC1, DNAJC15, TACC3, NPHP4, GRIK4, ENPP2, NTN1, CLMP, H2AX, PANK1, BTN3A3, SIRT3, NIBAN1, PKIA, ZNF266, ZNF616,
ARFGAP2, TOP2A, MBNL3, ILK, CNPY4, PPP2R3B, TOX, PRKCA, TSPAN2, ARPC2, HAS3, KLHL13, IL6, NCAPD2, NEFL, RFTN1, IPO13, GINM1, TOX4, RASL11A, ECM1, DIXDC1, ADAM12, MMP16, FAM111A,
CD47, GALNT15, SLC8A1, THOC7, LPCAT2, PTDSS1, FRMD5, ZNF706, CCT5, EVC, CBR1, FDPS, CD177, RAB3B, PLIN3, BUB1B, TJP2, CSAG1, PTPRB, DHCR24, IGF2BP2, APOLD1, PTGFR, SORT1, KLHL4,
HS6ST2, SLCO2B1, VAMP5, CYB561, TAF1C, NLGN2, QKI, ELOVL6, UCN2, CRLS1, RASSF8, RNF216, CSF1R, NFIX, POMGNT1, SEL1L, ELOC, ITGA4, MAGEC2, TNFSF10, SLC66A2, SMPD4, GALNT1, HCK, COPZ2,
BRD8, MOXD1, COMT, AFDN, NAV2, PSMC3IP, APCDD1L, SPINT1, GPR137, ANKRD11, HS2ST1, TBC1D3I, ITGB1BP1, MKS1, PYROXD2, PIGQ, PEX26, MRTO4, AK4, PDGFC, ACAD10, OBSL1, HHIP, ATF7IP, HLA-DPA1,
ENPP1, SORBS1, DMD, NCEH1, SLC35F5, PACSIN2, NCAPG2, NPRL3, SFXN3, SMIM10, SOD1, AGPAT3, TAX1BP3, BCL7B, SDC3, CXCL8, HIGD1A, SNTB1, SEMA5A, NPIPA9, ZNF76, GOLGA8S, FOCAD, RRAS2, SEMA6A,
FTSJ1, DIP2C, SIRPA, C2CD2, EHD4, SPHK1, TRIM38, STK10, MRFAP1, SEPTIN6, AJAP1, DIAPH3, FURIN, MRPL4, PIEZO1, MAST2, NCAPH2, DSC3, PEX19, TRIM55, KIF26B, NLRC5, MGARP, GPT2, SLCO4A1,
PRSS53, AK5, ENPEP, TBC1D3D, TRIM69, PIK3R1, CD82, TRPC4, PPP1R9B, POMT1, USP5, EGF, SHROOM3, RTL8B, ZNF850, TCF7L2, SPIDR, ALPK1, PKN2, ZNF22, RAD54L, MXD3, NLRX1, GTF2IRD2B, SRP72,
ANPEP, CNOT1, AMZ1, HIVEP3, TMED5, GCAT, THRB, CCNB2, ANTXR2, GRIN2A, GALNT18, TRO, CDCP1, PCDH7, GPR68, ELP6, PLK1, BLACAT1, MIS18A, ADPRH, OSBPL6, NPTN, CD274, CELSR2, SNX10,
RARRES2, AGAP1, ETV6, SMARCA4, GLCCI1, MAN1A1, MYCBP, HEG1, CNKSR3, ANP32E, TFF3, RBBP4, G0S2, SYDE1, FJX1, MAD1L1, IGFN1, DTYMK, SORCS2, SLC38A2, HMGB1, UTY, PLOD2, CPSF1, KAZN,
DHX58, ZNF608, ARHGAP10, DKK3, LAP3, ANO10, ATG7, GLIPR2, PRR11, OR2A7, ZNF695, SMYD2, COPS7A, AP5Z1, PCGF3, CENPM, CHSY3, KCNK3, HSPA12A, MFSD1, HYI, SOD3, RRM2, PRELID2, EGFR,
ANKH, RNF141, BABAM1, APLN, ARFGEF1, TCTN2, LTBP3, SERINC2, SMG5, TNFSF12, PARP10, SUPT16H, ZNF700, NDST1, UBE2F, SRD5A1, FAM20C, ADGRL2, FZD1, RMDN3, ITGAV, SLAMF7, DLC1, ANAPC15, PRKDC,
SATB2, DUT, ASAP3, ZBTB47, SACK1D, TMEM234, SLC37A1, ICMT, RNASEH2C, RCAN1, VSIG2, PXK, TMEM71, TRIM22, DCTN1, LUM, AMOT, RASSF4, LMNB2, CHRAC1, SDHC, CHST1, CTNNAL1, CFAP298, ITSN1,
KIRREL1, ACBD7, PGBD5, SOAT2, ABCF3, CCND1, LPXN, JAM2, CCDC50, CORO7-PAM16, ARHGEF37, KIF4A, RMDN1, NCOA2, SHCBP1, BEND6, GFRA1, TSPAN18, GLT8D1, MAPK14, TENM3, JPH2, GALNT9, ATP5PB, CRIM1,
TPK1, CDH11, PID1, GPR173, ALDH1L2, NUDT9, HDGFL3, ADAMTS3, MALRD1, MAGED1, CFH, EFNB2, THOC6, ESPL1, MTHFR, ZNF827, LRRC61, SHROOM4, ZNF44, FUT4, DNER, PLEKHJ1, GYPC, AOAH, CTNNBIP1,
PDLIM4, LXN, CTTNBP2, PCDHGA10, SLIT2, HERC2, KCNIP3, PRIMA1, VPS72, ARPIN-AP3S2, MSRB3, PTPRG, ADAMTS9, SLC16A3, RPS6KA2, KDM4D, COL5A3, SLC39A13, GAS2L3, NUCB2, APBB2, ERCC3, PINK1, LLGL1, SLC17A9,
VAC14, SNRPC, NDUFB3, CCNA1, ADPRS, CCNB1, LMF2, KRT19, CDC42EP3, TPST1, ZSCAN18, CHST9, NDUFS1, DTL, DOCK2, NAP1L4, AANAT, SEC14L6, GPHRA, THOC3, LFNG, PDHB, UROS, ELAVL1, PTX3,
CPNE2, C3AR1, MAF1, SERPINB7, SSR1, WDR7, TYMS, TLN2, PPARA, HOXA11, TINAGL1, NT5E, ATAD2, SPTBN5, HPS3, GTF2H5, GPR160, PHLDB1, KNSTRN, SLC22A15, SIX1, CDPF1, GAS2L1, DDAH1, AHSA1,
FZR1, TTYH3, SBF1, TOMM34, QDPR, SLC4A4, EXOSC10, PLPP4, RBX1, RNASE1, SLFN11, RAI14, H2AZ1, OSBPL9, BOK, SHMT1, GNAI2, DERL3, HLA-B, TLN1, JPT2, SH3BP2, CDK1, SLITRK2, DPEP3,
PLEKHA6, GLT8D2, ABLIM3, CNDP2, PRICKLE1, CASP10, MYORG, ALCAM, MAPRE2, EHHADH, PTTG1IP, ARHGAP22, PDE6D, WDR27, EFEMP1, UTRN, GNG10, STARD9, SGSM3, S1PR1, POGLUT3, LMBR1, HPS1, ACTR3, SGPL1,
RFC2, PTPRE, REEP5, RIDA, ANKRD17, POC1A, ADAMTSL3, SYCP2, SLC43A2, OGDH, ERBB2, ACACA, ARHGEF40, GCNT1, SMARCA2, IFT46, PKP4, DYNC1LI2, PIF1, NMU, ZNF888, DNAAF11, PAICS, PGAM4, DAAM2,
RAD51AP1, ACTN1, MYO3A, HYCC1, BLTP3A, CAVIN1, BACE1, LAMC2, CAMK4, HOXB4, CENPO, TAGLN3, STK25, EBAG9, AJUBA, PPP3CA, MAGEA3, MAMDC4, ZFHX4, STING1, MBTPS1, TRABD2A, CLCN2, KCNH1, TRIP12,
TCF7, TXNRD2, ZSCAN23, UXT, KHDRBS3, KALRN, PCDH18, UBA7, EMP2, DCAF6, GLS2, CDCA3, CREB3L1, TCF19, HRCT1, ANKRD1, TPM4, GALNT3, TIMM8B, TAC4, MYH9, PODXL, HMGA2, TICRR, PLXNA1,
NFKB1, ALOX5AP, SPCS1, POLR1B, CCM2, SHARPIN, RFX8, PIMREG, HOXB9, HOXD4, NAV1, SIM1, TTLL3, PGK1, CCZ1B, GTSE1, PLPP7, LAMB3, FSTL1, WDR46, ATP10D, EPSTI1, NHLRC3, CD70, TRAPPC1,
CARS2, TAB2, RMI2, TMEM178B, CELSR1, POLR2K, WSCD1, RPUSD3, ARL14EPL, CALM1, SLAMF8, IGSF3, P3H3, LRRN4, POLA2, SLC37A3, CNN2, DUSP14, NDC80, CACNA2D4, TTK, MCTP2, GCSH, CASK, ENC1,
SPC24, KRT79, KIFC2, TSHZ1, ZP4, ALG8, ADAMTS16, IFI44, CHLSN, POLD1, PSMB2, AP1B1, MESD, VNN2, EFNB1, ADD1, TUBGCP6, TERF1, VPS52, CACYBP, CLDN1, MCM7, SLC16A12, INPP5A, ATPAF1,
AFAP1L1, POFUT1, CNTN6, BMPR2, TSPAN13, FYCO1, RHEX, AGPAT4, TLE4, CRMP1, CCDC80, TAF6, PEG10, PICALM, CDC50A, AURKA, TRNAU1AP, DBH, DERA, MELK, HIC1, PLCB3, SLC16A2, GMPR, PEX10,
ARHGEF35, RFWD3, ZC3H7B, CDH4, TMEM62, TMEM243, PRRC2A, CCDC15, DYNLT1, CABLES1, KDM5D, BTN3A2, SLC19A1, COL8A1, APOBEC3G, ADAMTS5, SUMO2, TMEM165, RORA, RAD51, CAVIN3, ZMIZ2, EPDR1, SMTN, MCAM,
MATN2, KIF2C, CKAP4, ATAD3B, TUBB, ADARB1, MROH1, FBXO39, PTK2, EXT1, SLC43A3, RANGAP1, THOP1, DROSHA, TMEM98, RIN3, CDC20, DRAP1, P2RY6, FAM219A, BCAT1, ARRDC4, DNPEP, CDC25C, ZDHHC16,
PARVA, MAP4, DHRSX, CAPZA1, TMEM43, UBAC1, NTNG2, SMAP2, THYN1, STXBP6, NRAS, CACNA2D1, KANK1, ACOX3

Down-regulated or lower (1277):
SNX5, SLC25A5, SYCE3, UBL4A, USPL1, POLR3E, ZCCHC3, TCIM, PPRC1, PRKAG1, H2AC25, LSAMP, LENG8, PLIN4, ZYG11A, TFCP2L1, PKDCC, CACNA1D, MTARC1, STX1A, CD55, LIN7A, MGAM, RNF145, ZNF875,
FTCDNL1, TRIM67, NEBL, SOX13, KCTD15, ETV4, SLC6A9, MIDN, WDR75, MUC6, LHX6, ASNS, SMNDC1, LRP6, COL5A2, NPRL3, IL3RA, NINJ1, SMIM7, LYSMD3, BAX, PDCD2L, GLI1, AKR1B10, ABCC3,
CATSPERG, CYFIP2, CIRSR, CD37, MARK2, NKRF, LDB2, MAP3K2, CCND3, CYP2A6, SLC40A1, NSD3, PI4K2A, RAB8B, ARHGEF26, PHGDH, TRIM28, PAX7, NFYB, ST3GAL5, GPX2, THSD4, ZNF524, PPFIBP2, UPK1B,
RSL24D1, VWDE, PUS3, KCNJ11, ZNF766, CSNK2A2, TMEM59L, CCDC25, GRIN2D, MMP17, SMOC1, SLC6A17, JAK3, TMEM150C, TPM2, NAA25, ADAMTS10, GARRE1, EPHA10, LMTK3, PCDHA12, CDPF1, CHN1, COL1A1, NOXA1,
ACVR2B, MSI2, TC2N, RINT1, OLFM2, VPS37B, USP15, PELP1, SBK1, KLF13, C19orf81, SEMA6B, HES7, CHCHD10, TSLIG3C, LZTS3, SRPX2, LIN7B, ZBTB25, PRPF3, ZNF219, CYB5A, KCNN2, ATG101, MTUS1,
FIGNL2, ARMC3, HRH2, ABCG2, TIAL1, PLA2G4A, SNRNP70, CIB2, CADM4, LENG1, GAA, NME3, SHROOM2, ANKRD27, GYG2, ST6GAL2, ATP2A2, LINGO1, MRPS26, SLC35F6, ZNF469, PODXL2, DPEP1, RAB26, TMEM238,
TFCP2, GRB14, FST, ADD2, KIFC3, ITSN2, TBCB, CNOT3, BAG4, RNF41, ALOX12B, RIMKLB, MSX2, CERS4, EPS8, KCNN4, LRRC28, ZNF513, ASB1, COL4A4, PATZ1, PDZD4, EVPL, CEACAM19, GKN1,
CITED4, FBLN1, CYP4F12, LGALS9C, LEMD3, CLASRP, POU2AF3, NACA, BEX2, MPHOSPH10, BCHE, DLL4, EPHA6, NLRP2, STX5, POPDC1, IPO7, LIMCH1, GNAI1, UNC13A, NRCAM, SLC16A7, ZNF557, TRPM4, TMEM147,
CA14, SYNDIG1, MED29, PDE4D, ADRA2C, FGD6, TCEAL1, PLK3, RNF20, KLF5, RBPMS2, DOK4, FGA, COL4A5, APBB1, S100A3, SAMD8, C5, IGSF9B, PKP2, BCAT2, FBXL16, UPK3B, CTIF, SIGLEC1,
CSNK1G3, RAB11FIP4, ST20-MTHFS, SHISA2, NPAS2, RGPD1, PHF21B, KCNC3, RBMX2, CTRB1, DIRAS1, SLC49A4, SLC29A2, METAP2, PTP4A3, SLC27A5, REV1, C3orf18, FYB1, CAMK2G, RHOF, FOXK2, ASPNAT, SAMD4B, FAM131C,
PLPP2, MEST, SPAG9, MMP1, PERP, TMEM167A, LLGL2, IQCN, LIMD1, UGT1A9, DRD1, GPR132, SRC, COQ10B, INTS15, ISL2, NR4A1, TMEM135, NSA2, LRP1B, CNKSR2, TMEM269, ZRANB1, CENPV, PTCHD4,
NDUFAB1, FLT4, PDGFRL, MAP7, KLF16, VPS35L, AKR1C2, EGFL7, FDXR, LPGAT1, RCOR2, DNAJC25, SLITRK5, ISYNA1, OSBP2, MISP, FCGRT, CALML6, MLPH, ZDHHC24, LACTB, FOXA2, FLVCR1, POTEI, CPEB4,
HMBOX1, PICK1, PLEKHA8, CPT1A, ENTPD2, SRFBP1, POLR2I, FHIP2A, ZBTB11, LRRK2, EFNA3, QPCT, NFATC2, HPGD, SPRY4, PTK6, FSTL4, IGSF11, KCNQ2, GNPDA1, SPATA18, PGRMC1, GSK3A, CRISPLD1, HES4,
CERS6, ABCC2, PNMA6A, RNF13, TRIM23, PHLDA1, CNTNAP3B, BRSK2, SCD5, SLC25A3, ZNF561, MYG1, FES, KRT18, PROS1, PRKAB1, CD247, DDX55, YEATS4, CHST7, CAPN7, SPTSSA, SPRYD7, TMEM216, TNS4,
CNOT7, PALD1, CTU1, BOLA2-SMG1P6, LAGE3, DHH, C1orf115, CYP3A5, DKK1, ZBTB1, MFF, CSGALNACT1, TCP11L1, ZMYND12, PDK4, EDA2R, WNT9A, PHLDA3, CSRP1, FSD1, SYT1, FGFR1, RALGDS, AGO2, DIMT1,
ZMYM5, TRIM35, MRPL19, KIAA1549L, GPRIN2, CBX4, RADIL, ERCC1, ZNF865, C1orf21, DNAJC22, FUT3, ERN1, GPNMB, PLEKHG2, OR11A1, UGT1A7, GPCPD1, PROX1, GABRA5, GPR27, CCDC144A, IQGAP2, TNXB, TREH,
SELENBP1, TIPRL, DHX29, MAP3K12, MAPRE3, LAMA5, POLG2, NR5A2, DUOX2, PRKCG, STOM, NEU4, PRAF2, CDR2L, CD302, PPP1R12B, PSMD8, PRKAR1A, ARRDC2, TMX4, GPAT4, SOCS6, SREBF1, ACTMAP, USP50,
PRAG1, POLR2M, ABHD17C, ADAMTS7, GPBP1, CYP4F11, SUSD5, TRIM3, DLL3, PDLIM5, PER2, MYEOV, MYH14, AADAC, ITPKC, SAMD11, STON1, SLC6A15, SLC16A4, ETFB, ADPRHL1, ZMAT3, SLC25A45, PTK2B, MUC3B,
IL18, ATOH8, IFRD1, CD9, PAWR, SMAD2, HEATR5B, NHERF2, JMY, SPATS2, VPS37A, CSAD, WDR72, SEPTIN3, ID3, PTGS2, EFL1, GRID1, ABCA3, CYSTM1, YBEY, TOX2, PTEN, SYVN1, TBC1D3L,
SLC22A17, SARAF, KLHDC8B, HEXIM1, ATAT1, COL26A1, SLC25A33, INTS10, STK4, COPS2, MRPS27, ZKSCAN8, TRERF1, FCGBP, MRPL10, GALM, TWIST2, LHX2, ALDH2, FZD9, CHORDC1, PLEKHM1, SPTB, TKFC, PEX39,
GPR4, NAT14, FAM133A, PSMF1, NIPAL4, ARRB2, RRM2B, SRSF12, VCPKMT, REM2, ELOVL7, EPHB4, TAFA5, RAB27B, RSL1D1, BCAM, DBNDD1, VAV1, CCNT1, ACAA2, EFR3B, SIGIRR, LDLRAD3, S100A4, OBSCN,
COL4A6, PIAS1, VSIG10L, SLAIN1, MTX3, CNIH1, HOXC13, KCNH2, AP3B1, HMGCLL1, B3GNT3, COXFA4L2, RTL5, CPNE4, HFM1, FAM24B, KIF5C, SKIL, SDHAF1, CSGALNACT2, PI4KB, NR4A3, ARPP19, CAMSAP3, RCAN3,
MSH3, CEACAM16, HEY2, ARHGEF2, ACSS1, NMNAT2, PM20D1, SAMD5, HLF, PON3, FAM107B, AK3, DELE1, WDR49, NKX2-8, ZNF280C, PHF3, CYP26B1, ATP6V1B1, ELF3, RSPO3, ICA1, MAPK6, UBA2, ADRA1D,
TRAF6, SCAMP1, PDCD5, EIF2A, FBXO22, CRACD, TMEM37, HS3ST3B1, TMOD3, SLC25A29, PACC1, TAF9, PRICKLE3, CHFR, KCNK5, SLCO1B1, NOVA1, FN3K, ANKRD20A1, RUNX3, TOGARAM1, ACTG1, BTG2, F2R, PPP1R16B,
RCBTB1, RSPH1, RPS6KA6, TP53TG3F, NUFIP2, DYRK1B, TSPAN7, KMT5C, LGSN, GALNT15, IRGQ, SEMA3E, DIPK1B, ANXA4, SPSB2, SOX2, ARHGAP44, F2RL2, SLC25A25, FAM209A, KIAA0319, NEO1, SLC30A3, WHRN, C1S,
PDE7A, GDNF, DAPK3, ATP2A3, MAP3K15, CDC37L1, MAFK, OR10AC1, OCLN, BICDL1, PDE3A, TM2D3, TEAD2, CEBPG, GATA4, KHK, KCNF1, PADI2, TAF1D, VANGL2, APLP1, GKAP1, SLC5A10, NUDT19, MRI1,
SHC2, MAP1LC3B2, CORO2A, EN2, NKAIN3, PLCD3, MEIS3, MAPT, ALKBH2, ASB9, MUC5AC, GRB7, B3GNT2, CASTOR2, AKAP12, MNT, ARFGEF3, ATP6V0A1, MEIOC, ZNF467, SOX12, PGBDF, CLDN2, ANKRD30A, EMB,
ATP8B2, CD2BP2, ULK1, IGF2BP1, UQCRFS1, DSTN, FUOM, AREG, RAP1GAP, ARX, CHL1, TWIST1, TBC1D10C, PECR, SHISA7, HMGA1, PTPRH, ISG20, MYRF, SYNE2, IGFBP4, ADNP2, TACR1, MGRN1, DCAKD,
SALL4, PRDM13, SULF2, EVA1C, SLX4IP, ZNF280A, KRT7, PDZD8, SNAP91, SYBU, SLC6A16, SPATA32, WNK2, ZNF746, CYP4F3, MYO15B, HORMAD1, PLCXD1, SLIT3, ZNF853, VCAN, FAM168A, ZBTB5, DNAJB1, FA2H,
ZFAND2A, MYADM, CYP2S1, ZFR, TSEN54, NOPCHAP1, CASC3, ALDH1A1, RXRA, POMZP3, HTR1D, CNTN1, LRFN1, CADM2, VEZT, RAB39A, SLCO1B3, RGCC, NUP210, SLC16A8, ZNF711, C1QTNF4, RETREG1, HSD17B14, SNN,
TMEM144, FNBP4, NYAP1, NT5M, RNF38, CHGA, RSF1, SH2D3A, UGDH, OSBPL1A, MUC13, GLMP, KHDC4, TTLL9, ANO5, PAM16, YAF2, JUND, KCNH3, CYP24A1, PLD3, NTRK3, DEPDC7, NALF2, BRWD3,
KCNG1, UNC93B1, JUP, UFM1, AOC2, DBNDD2, GOLGA7, RIOK2, GGT5, AEN, PLPP1, DNM1, ZBTB41, MCPH1, NME4, PELI2, PAPPA, RBMS1, TM4SF4, RNASEH2B, ETF1, ZNF280D, MBD6, MAP1LC3A, PDE4A,
CD38, TMEM151A, DAPK2, FRAS1, LENG9, SFRP1, FBXO11, FRK, MREG, NOVA2, CALY, CNNM1, RAB31, AGR2, NKD2, PALM, PCDHAC2, CPNE7, ABCC8, NSG1, CASKIN1, NPAS1, POPDC3, CBFA2T3, TP53I3,
CA8, DEDD2, RPS27L, APOC1, PXYLP1, INA, UTP14A, NQO1, CHDH, GIPR, NANOGP8, RABGAP1L, C6orf132, CCDC106, MACROH2A2, NUDT18, TMEM156, EDN2, ZNF319, FEM1B, ATRNL1, GZMM, ANKRD13B, PRMT1, TCIRG1,
CAPN5, TBX18, ITPRID2, NAP1L1, GPR37, CFAP97, PATL1, FOXE1, TUB, HAP1, MSL3B, PLEKHA7, ABI2, TTC17, TSPAN8, NGEF, BCORL1, CACNG4, INSL4, CPLX2, SRCIN1, TPPP, FBXO44, KMT2D, PQBP1,
PAFAH1B3, POTEC, ARHGAP5, FRAT2, PAF1, PCSK1N, SLC68A1, RILPL1, F2RL1, GALNT12, LONRF2, SYT6, PDE9A, CCDC33, TOR4A, ZNF526, LETMD1, LMF1, RAB33B, DNAJC12, COX15, TMEM41B, ZXDC, REEP2, MORC4,
PRKAA2, SDSL, RAB40B, RICTOR, PBX1, TMEM38B, OCRL, ZSCAN2, RASA4B, IGF1R, PARM1, ZNF277, CEACAM1, MTMR4, YTHDF1, ALDH3A1, OTUD3, RMP64, KCNH8, IGFBP2, GABRE, RBM20, PAQR5, PPL, BSCL2,
CXXC4, SLC8A2, PGAP4, RFK, FAM171B, DDX59, GABRB3, PITPNM1, AKR1C3, TOM1L1, NFATC1, RPL39L, SESN1, CACNG6, KMT5B, MGST1, ATP6V0E2, REXO2, FAM171A2, SYNGR3, INSR, CELSR3, HID1, BAG3, GOLGA8T,
CACNG7, MINDY2, GATAD2B, NTN5, ESRRA, PPM1D, TCF7L1, TSPAN6, MDM2, NIPA1, CBX8, RAB3D, PLPPR3, DSPP, PPP2CB, ASIC1, GALC, SMIM15, DDB2, ALX1, CACNA1H, ANKRA2, PCDH9, AOC3, IRX2,
SLC23A1, LGALSL, RBM27, CDK7, DNAJA2, ADAM23, CUL4B, KBTBD6, JAM3, MPRIP, BTBD3, VGLL3, NOTCH3, ZNF385A, LGR6, AKT2, GPATCH1, KANK3, PLAAT3, HNRNPLL, LMX1B, EFCAB12, C4BPA, PRR15, STAG2,
BTN3A3, ZBTB7A, MAML3, TDRP, ALDH3A2, ADCY1, SERPINI1, FBXO6, HHEX, DTX3, RHOG, P4HA3, PPP1R14A, AKR1E2, MNX1, CEACAM6, SLC22A3, DCST2, SACK1G, WDR17, STK32B, HSD17B8, FOXD3, TRIM11, APOH,
KIF21B, PREX1, CREG1, CNTNAP3C, S100P, MGMT, VWA1, STAT4, HMX1, LIPH, RBFOX3, ABCA5, MRPS34, RMP24, OVGP1, TMC6, PCNX2, USH1C, LRRC8A, SLPI, TRIM7, HEYL, SEC11C, COCH, DKKL1,
NPRL2, MAOA, KRT81, ANXA10, CRLF3, CGREF1, TP53INP1, MZF1, F8, CTSF, TMEM74, ZNF574, SRPK2, AKT3, CTDSP2, ANKRD9, FNDC3A, NUP58, SEMA3D, SLC26A11, PLEKHH2, CAPN12, PTPRQ, KCTD6, LRP3,
GOLGA7B, GRAMD1B, GNG7, AHI1, BMERB1, GSPT2, CHD1, KYNU, NAA16, FUT2, CERS1, SARS2, P2RY1, SLC27A2, ECHDC3, ZNF567, FZR1, OR11G2, HOOK1, CCPG1, SERTAD3, KCNH4, PCDHA11, SSNA1, UBALD1,
NFKBIB, CHERP, ZP3, TESC, ACBD4, DHX40, POF1B, SP9, URI1, SLC45A1, SIM2, SNORC, DNMT3A, RAPGEF5, SLC47A1, SYT3, EIF3M, PWWP2B, C15orf61, MGAT5B, AKAP1, DUSP8, FAM131A, PRODH2, KLRG2,
SLC16A5, SMAD6, FMN2, SYT17, FBLIM1, ITGB4, SUCLG1, BMP6, PDGFD, COL4A3, SLC19A3, LDLRAD1, SCNN1A, PLS1, LRRC32, NPTX1, KNDC1, KAT6A, AKR1C1, VN1R5, MUC16, TMEM120B, AMMECR1L, PRDM16, NT5C,
ARID3A, DHX34, ALDH3B1, NRTN, PRTG, CLU, ERBB4, ZFPM1, CRLF2, FAM177A1, HRK, PLPP5, RALGPS1, HNRNPL, FBL, NCOA7, ZNRD2, FBXO46, SBNO1, THEM6, CDKL2, ZDHHC17, SUPT5H, HNF1A, C20orf96,
LRPPRC, PCM1, FBXO2, GPR20, ADPRM, CCDC6, EBF4, CNTNAP3, SLC25A15, CARNS1, MSANTD5, KAZALD1, FGL1, INPP5K, EDA, CACNB3, GATM, ANAPC13, GSTP1, ZC3H15, SGSM1, AP2A2, TP53I11, SLURP1, SLC17A7,
ENTREP2, EYA4, HBQ1, TSPYL5, MYO18A, PCDH12, CADPS2, FAM89A, HR, KMT2B, CEACAM7, EEIG1, TIMM50, RAB3IL1, TNPO1, ADA, CMTM8, IER5, B4GALT4, LRFN4, TRIM32, ANXA13, TMEM164, BIRC7, ARSG,
CACNA1G, NCOA3, JAKMIP3, PPP2R2C, THBS3, ARHGEF28, AHRR, ENTPD7, IER2, EIF3K, OR52E4, EYA2, ADGRL1, MYPOP, FOXF2, PCDHB5, TMEM97, TUBB4A, NR4A2, HSD17B4, CFH, NUDT17, TLE2, RSAD1, LRRC58,
EPHX2, OAS1, BRSK1, DDRGK1, BMP7, RIMS3, SESN3, STRA6, MRPS35, LRRC3, CCNH, EID3, HCN2, DCLK2, ITGA10, SLC7A2, ERC2, EGLN2, RAB3IP, REL, CLMN, EOMES, CHGB, FCHO1, CYBRD1,
TACC2, PRPF39

Set: GSE146982 3 V 2 METFORMIN HUMAN
Study: GSE146982
